Gene set: leptin_mouse_liver_GDS3653_ligand:276
Species: Mus musculus
Database: Enrichr library Ligand Perturbations from GEO
Study: GDS3653
Set type: genes differentially expressed after treatment with a ligand
Resource: http://www.ncbi.nlm.nih.gov/geo/

Up-regulated or higher (382):
Erg28, Mtres1, 1810055G02Rik, Pex39, Rtraf, Sult2a8, Aacs, Abcg5, Abcg8, Abhd14b, Acaa1a, Acaa2, Acot13, Acot3, Acsl1, Acsl5, Acss2, Adh1, Ak2, Alas1, Anapc13, Ang, Aox3, Apoa1, Apoa4,
Apoc4, Apof, Apom, Aqp8, Aqp9, Arpc5, Arsa, Atp5f1c, Atp5mf, Atp5pb, Atp6ap1, Atraid, Axl, B2m, Bdh1, Bgn, Bhlhe40, Btf3, C1qb, C1qc, C2, C4b, C8a, C8b, Ca3,
Ccl9, Ccs, Cct4, Cd74, Cd81, Cdk5rap3, Cdo1, Ces1b, Ces1c, Ces1f, Ces3b, Cfb, Cfd, Cib1, Cideb, Cidec, Cisd1, Clec4g, Clu, Cnpy2, Coa6, Coasy, Cox6c, Cox7a2l, Cox7c,
Cox8a, Coxfa4, Cp, Cpt2, Creb3l3, Csrp3, Cst3, Cstb, Ctnna1, Ctsh, Cyb5a, Cyb5r3, Cyp27a1, Cyp2c67, Cyp2c70, Cyp2d10, Cyp4a12a, Cyp4f14, Cyp8b1, Dazap2, Dbp, Dcn, Ss18l2, Dpp7, Dusp1,
Ebp, Ebpl, Ech1, Eeig1, Eif4a2, Eif4ebp1, Elovl5, Ephx2, Errfi1, F11, F13b, F2, F2r, F9, Fads1, Fads2, Fah, Fahd1, Fau, Fbxo6, Fcgrt, Fdps, Fetub, Fga, Fgf21,
Fgl1, Fitm2, Foxa3, G0s2, Gabarap, Gabarapl1, Gcgr, Gck, Ghr, Glrx5, Glyat, Ubb-ps, Supt4b, Gm4952, Angptl8, Gm6548, Gpc1, Gpt, Grhpr, Grina, Grn, Gstp1, Gstz1, H1f2, H2-Ab1,
H2-Q8, H2-T23, Hacd3, Hadhb, Hao1, Herpud1, Hint1, Hint2, Hmgcs1, Hmgn2, Hnrnpc, Hnrnpm, Hp, Hp1bp3, Hpx, Hsd17b12, Hsd17b7, Hsd3b7, Hsp90b1, Hspa8, Hspa9, Hyi, Idh1, Ifi27, Ifitm2,
Ifitm3, Igf1, Igfbp4, Igfbp7, Inmt, Irf2, Itih1, Itih2, Itih3, Itih4, Keg1, Klhdc2, Klkb1, Kng2, Krtcap2, Kyat1, Lamtor4, Laptm5, Lgals3, Lgmn, Litaf, Lonp2, Lpar6, Lpcat3, Lpl,
Lypla2, Lyz1, Maged1, Man2b1, Mbl2, Mcm10, Mfsd2a, Mia2, Miga2, Mknk2, Mlycd, Mmd, Mrpl12, Mrpl17, Mrps12, Mrps17, Msmo1, Mug1, Mug2, Mup2, Mup20, Mup21, Mup6, Naca, Nat8f2,
Nceh1, Ndufa2, Ndufa6, Ndufv2, Nherf1, Nme2, Npm1, Nrep, Nudt7, Orm1, Pank1, Paox, Paqr7, Pbld2, Pcyox1, Pcyt2, Pdia3, Pdzk1, Pemt, Pex11a, Pgm2, Plg, Plin2, Pltp, Pomp,
Ppif, Ppm1b, Ppm1k, Prdx4, Prdx5, Prelp, Proc, Prodh2, Psap, Psenen, Psma2, Psme1, Qdpr, Qprt, Rab2a, Rarres2, Rbp4, Rdh7, Reln, Rgs16, Rnase4, Rnaset2b, Rpl10, Rpl12, Rpl18,
Rpl22, Rpl23a, Rpl24, Rpl27, Rpl28, Rpl3, Rpl31, Rpl34, Rpl35, Rpl35a, Rpl36a, Rpl36al, Rpl37, Rpl37a, Rpl38, Rpl39, Rpl41, Rpl5, Rpl9, Rps12, Rps13, Rps14, Rps16, Rps17, Rps19,
Rps20, Rps21, Rps24, Rps25, Rps26, Rps27, Rps27l, Rps3, Rps4x, Rps6, Rps7, Rps8, Rps9, S100a11, Sar1b, Sat1, Scd1, Scp2, Selenbp1, Serinc1, Serpina10, Serpina1c, Serpind1, Serpinf1, Serpinf2,
Serping1, Sfxn1, Mup1, Slc25a25, Slc25a5, Slc27a2, Slc46a3, Slc47a1, Slc5a6, Slpi, Smarca2, Smim19, Sod1, Spcs1, Spp1, Spp2, Sqle, Ssr4, Sucnr1, Tango2, Tbca, Hc, Tecr, Tgfbi, Tlcd1,
Tlcd4, Tmem120a, Tmem176b, Tmem184b, Tmem205, Tmem254, Tmem86a, Tmem97, Tmsb4x, Tpi1, Tram1, Tspan31, Tspo, Tst, Ttc39c, Uap1l1, Ubl5, Ugt2b1, Uox, Upp2, Uqcr11, Uqcrc2, Uqcrh, Urah, Urod,
Use1, Vkorc1, Vsig4, Vtn, Xbp1, Ypel3, Zfyve21

Down-regulated or lower (218):
Shfl, Aars1, Abcb4, Abhd17a, Acaa1b, Acaca, Acadm, Acly, Acox2, Acta2, Actb, Actg2, Adipor2, Adk, Agpat2, Agt, Ahcy, Ahsg, Akr1a1, Akr1c19, Aldh1a1, Aldh1l1, Aldh3a2, Aldob, Ambp,
Amfr, Anxa2, Aplp2, Apoa2, Apoc1, Apoc3, Apon, Arg1, Atf5, Atp1a1, Atp5f1b, Atp5f1d, Atp5mc1, Atp5mc3, Azgp1, Baat, Bag1, Bcl6, Bhmt, Bola3, Bscl2, C9, Cat, Cbr1, Ccdc107,
Cd164, Cd1d1, Cebpb, Cers2, Ces1d, Chpt1, Cidea, Cox5b, Cps1, Cth, Cyb5b, Cyp17a1, Cyp2a12, Cyp2b10, Cyp2b13, Cyp2b23, Cyp2b9, Cyp2c37, Cyp2c50, Cyp2d26, Cyp2d40, Cyp2d9, Cyp2e1, Cyp2f2, Cyp3a11,
Cyp3a25, Cyp4a14, Cyp4a31, Dag1, Ddc, Dmbt1, Dus1l, Edf1, Egr1, Ei24, Eif5, Emc10, Ephx1, Ethe1, Etnppl, Fam53a, Fbp1, Fgg, Fkbp8, Fh1, Fmo1, Fmo3, Fth1, G6pc1, Gapdh,
Gch1, Gldc, Gls2, Gm2a, Gnmt, Got2, Gpt2, Gpx1, Gsta1, Gsta2, Gsta3, Gstm1, Gstm2, Gstt3, Hal, Hamp, Hamp2, Hba-a1, Hdgf, Hibadh, Hmgcs2, Hnf4a, Hpd, Hsd11b1, Htatip2,
Insig2, Iscu, Khk, Krt8, Kynu, Lcat, Ldha, Lgals1, Lrg1, Lrrc28, Lrtm1, Ly6d, Man2a1, Mat1a, Me1, Mgst1, Mocs2, Mrap, Mreg, Mt1, Ndufa10, Ndufa13, Ndufb8, Ndufs6, Nipsnap1,
Nme1, Nnmt, Oat, Orm2, Ormdl3, Osgin1, P4hb, Parva, Pgp, Plk3, Pnkd, Pon1, Psma4, Psmd4, Pttg1ip, Rcan1, Reep6, Retreg1, Retsat, Rida, Rnf10, Rplp1, Rps2, S100a10, Saraf,
Sds, Selenop, Serpina1b, Serpina1d, Serpina3m, Slc25a15, Slc25a39, Slc27a5, Slc66a2, Slc6a13, Slc6a6, Sod2, Spink1, Spop, Sqstm1, Stard10, Stt3b, Suds3, Sult1a1, Tab2, Taldo1, Tkfc, Tle5, Tmbim4, Tmbim6,
Trf, Ttpa, Ttr, Tuba1b, Tubb4b, Ubb, Ubc, Ugt1a10, Ugt3a1, Ugt3a2, Uroc1, Vcp, Vti1b, Wbp1l, Wbp2, Reg1, Zfpm1, Zyx
